Organism: Homo sapiens
Source: Enrichr library L1000 Kinase and GPCR Perturbations
Set type: genes differentially expressed after knockdown, knockout, mutation or overexpression of the named gene
Resource: https://clue.io/

Up-regulated or higher (300):
AANAT, ABCD1, ADAM18, ADARB2, ADRA2B, ALX3, ANKRD53, AP4E1, APAF1, APC, API5, ARHGAP1, ARMCX4, ASB1, AVPR1A, BAIAP2, BCL2, BCL2L10, BCL2L11, BTK, C13ORF41, C5AR2, CACNA1B, CACNA1G, CACNG5,
CADM4, CASS4, CC2D1A, CCDC82, CCT8L2, CD101, CDK13, CEBPE, CELF3, CFAP410, CHM, CHRNA10, CHRNG, CNGB1, CNOT4, CNTN2, CRX, CRYBB2P1, CYP2A7P1, CYP2U1, DBT, DCAF13, DCAKD, DCLK2, DGCR6L,
DKFZP434A062, DLG1, DNAJC28, DNAJC4, DOCK5, DPF1, DRD2, DRICH1, DTNB, EPM2A, EPOR, EPS15L1, ERBB3, ERC1, ERC2-IT1, ETV3, F2RL3, FAM120C, FAM204A, FAM20B, FAM90A1, FBXW10B, FGF8, FLJ13224, FOXP3,
FSCN2, G6PC2, GLE1, GLRA1, GNB3, GNGT1, GNL3LP1, GOLGA1, GP9, GPR176, GPR75, GRIK1, GRIK4, GRM2, GRM8, GTPBP1, GUCY1B2, H4C7, HABP4, HERC4, HHLA1, HIPK3, HLA-DOA, HLA-DRB6, HNF4A,
HOXB1, HPS1, HR44, HTR1A, HTR7, IBA57, ICAM1, IFNA6, IL25, IMPG2, IQSEC3, ITFG2, IVD, KATNBL1, KCNA10, KCNA4, KCNIP2, KCNJ5, KHDRBS2, KIAA1654, KIF25-AS1, KIF2A, KIR3DX1, KLF17P1, KLHL18,
KLHL35, KLK14, KMT2D, KRT3, L3MBTL1, LINC02249, LMTK2, LOC100507164, LOC100508797, LOC440792, LOC729164, LOC79999, LPAL2, LY6G6E, MAG, MAL, MAP2K7, MAP7D3, MAPK4, MARK2, MASP1, MAU2, MC3R, MCF2, MCM3AP,
MECP2, MED12, MED18, MINDY2, MIP, MKRN3, MMP25, MPIG6B, MSH3, MSI1, MTF1, MTOR, MUC8, MYL10, MYO15A, MYO7B, MYRF, NAA40, NCBP3, NDUFAF5, NEU2, NEURL1, NEUROG1, NEUROG3, NIPAL3,
NPVF, NSMAF, NUDT7, NYX, ODAD2, OR1F1, OR2J3, OR7C1, OR7E19P, OSBPL7, P2RX3, PAX3, PCDHA2, PCDHB6, PDX1, PFKFB2, PHAF1, PHEX, PHKG2, PKD2L2, PKNOX1, PKP4, PLAAT2, POLDIP3, POU3F3,
PPARA, PPP4R4, PRAMEF12, PRDM9, PRKACG, PRMT2, PRO2964, PSG11, PSMD5, PTGDR2, PTPRJ, PVT1, RAB40A, RAB6B, RABEP1, RANBP10, RAPGEF3, RAPSN, RASAL2, RASGRF1, RASSF8, RBBP9, RBPJL, RDH8, RECQL5,
RIC3, RNF185, RPS28, RREB1, RSPH6A, SCAND2P, SDK2, SEMA3D, SEMA7A, SH2D3C, SHC3, SIGLEC8, SIK2, SLC12A3, SLC12A9, SLC19A4P, SLC24A1, SLC25A42, SLC28A2, SLC2A4, SLC52A1, SLC8A1, SP1, SP100, SP3P,
SPACA1, SPAG11A, SPAM1, SPATA31C2, SPATA31F2P, SSTR3, STAM2, STK38, STX6, SUGP1, SULT1A2, SYF2, SYNJ2, SYT12, TAAR5, TAF5L, TAS2R16, TBC1D22B, TBX1, TCL6, TCP10L, TEC, TEX13B, TIAM2, TIMP1,
TMSB10, TREML2, TRMT1, TRPC2, TUBB7P, TUBGCP4, TULP1, WNT6, WRNIP1, XCR1, YY2, ZBTB22, ZER1, ZHX3, ZIC4, ZKSCAN3, ZKSCAN5, ZNF205-AS1, ZNF287, ZNF334, ZNF549, ZNF614, ZNF668, ZPR1P1, ZZEF1

Down-regulated or lower (300):
ABCC6, ABI2, ACVR1B, ADAMTS3, AGMAT, AKAP5, ALG5, ANTXR1, AP5S1, APBB1, APEH, ARHGDIG, ARIH2, ATF7IP, ATP2B3, ATRAID, ATXN2L, BAIAP3, BCL9, BICC1, BSN, BTN2A3P, C1orf174, CA5B, CAPN15,
CASP8AP2, CBX8, CCDC22, CCDC33, CCDC57, CDH9, CDT1, CENPM, CFL1, CHAF1A, CHAT, CHRD, CHST8, CLK2, CNDP2, CNOT9, COG4, COL19A1, COQ7, CPLX2, CPNE6, CRYGD, CYB561D2, DALRD3, DDX1,
DDX23, DDX28, DGUOK, DIO3, DOC2A, DPM2, DUS4L, EBNA1BP2, EBP, ECH1, EEF2KMT, EFCAB11, ELAC2, ELK1, ELOVL5, EMILIN1, ESPL1, EXOSC2, F10, FAF1, FAM110D, FGF17, FGF22, FRG1, FSHR,
FTL, G6PD, GABRB3, GAPDH, GBF1, GDF15, GFER, GFRA3, GIPR, GMNN, GMPPB, GPKOW, GPR135, GTF3C2, GTSE1, GUCA1B, H1-3, H1-4, H3C1, HAT1, HCRT, HDGFL3, HEMK1, HIF3A, HMGB3P1,
HNRNPF, HPF1, HROB, HSD17B10, HSPB1, HTR1D, IARS2, ICA1, IHH, IKBKG, INTS15, IRF2BP1, JPH3, JTB, KAZALD1, KCNK13, KCNK7, KCNV1, KDELR2, KEL, KIF24, KIF2C, KIFC1, KIFC3, KREMEN2,
KRT35, KRT81, LCMT1, LENEP, LINC00312, LINC00474, LMF2, LOC80054, LRRC20, LRRC23, MAP2K2, MBD2, MCM10, MED4, MELK, MIA2, MIF, MLH1, MLLT10, MMP26, MNX1, MOGAT2, MON2, MRM1, MRPL20,
MRPL28, MRPL52, MRPS16, MRPS34, MTSS2, NAGLU, NCAPH2, NDUFB3, NDUFB6, NEIL3, NLE1, NME1, NOL12, NOL6, NPFFR1, NR2F6, NSL1, NT5M, NUBP2, NUP54, OAZ3, OGFOD2, OPRM1, OR10C1, OR12D2,
ORMDL2, OXA1L, P2RY1, PCBD1, PDE4D, PDS5B, PEMT, PES1, PEX10, PFN1, PHF24, PHGDH, PIGO, PISD, PKMYT1, PLA2G3, PLSCR1, POLD1, POLE, POLR2D, POLR3F, PPEF1, PPFIBP2, PPP3CB, PRKN,
PRKY, PRPH2, PTPRN, PYCR1, PYCR3, QTGAL, RAD23B, RAE1, RANBP1, RANGAP1, RBM19, RER1, RHBDD3, RIN3, RMI1, RNASEH1, RPH3A, RPL13A, RPL17, RPL18, RPL27, RPL30, RPL7, RPL7A, RPN1,
RPS12, RPS15, RPS20, RPS21, RPS24, RPS27A, RTCB, S100A13, SDF4, SDR39U1, SEC22A, SFI1, SHBG, SIGLEC7, SIRT4, SIRT6, SIVA1, SKIC2, SLC35F6, SLC35H1, SLC39A1, SLC7A4, SMARCC1, SMC4, SMPD2,
SNW1, SNX17, SPHK2, STMN3, STOML1, STUB1, SUPT20H, SURF1, SYMPK, SYNGR4, TAB1, TBC1D22A, TBXAS1, TCF20, TEDAR, TEX13A, THOC5, THTPA, THUMPD2, TIMELESS, TIMM17B, TM9SF1, TMEM121, TMEM151B, TMEM248,
TNNI3K, TOLLIP, TOP3A, TOP3B, TRA2B, TRAF2, TRAIP, TRAV8-3, TRMT44, TRMT9B, TUBG2, TUSC2, UBE2C, UBE2I, UMPS, UQCRC1, USP22, VPS33B, VRK3, XPNPEP3, XRCC6, YJU2, ZBTB5, ZNF385D, ZNF484

Gene set: GPRC5C knockdown 96h A549
